# BRD-K45095313

Organism: Homo sapiens
Source: Harmonizome dataset LINCS L1000 CMAP Chemical Perturbation Consensus Signatures
Set type: small molecule perturbation
Association: gene-small molecule associations by differential expression of gene following small molecule perturbation
Measurement: gene expression by L1000 assay

Increased expression (169):
UBE2K, ACTR3, UBASH3A, DIMT1, TNFRSF12A, FAS, TM4SF1, NEDD4, GLIPR1, GNG10, TRMT61B, SPTSSA, ABCE1, CHMP2B, SLC25A32, STAM2, TFPI2, HEMK2, TMEM14B, POLE2, MRPL3, PTPN12, YAP1, CYTL1, CTNNAL1,
FEZ2, PLA2G4A, ACADM, PEX7, ARL5A, ARF4, TMEM165, MAP4K5, DUS4L, GSAP, NOC3L, TUSC3, GLS, TNFAIP2, HDGFL3, RAB28, HAS2, SLC25A46, TRMT11, LIMS1, SRCAP, KRCC1, CHMP3, ARL1, FJX1,
CAV2, LYPLA1, ARPP19, AGPAT5, PMS1, ATF1, SNRPD1, SLC35A3, CD59, ELK3, PAICS, PAM, EXOC5, TRDMT1, HIGD1A, ANAPC10, KDELR3, ARF6, MYL12B, CDK2, WDR12, MAT2B, SENP7, B3GALNT1, CTBS,
ARFIP1, SH3TC1, CBFB, RNF170, TMEM106B, SERPINE1, GNG12, UCHL5, CD302, NCK2, AIMP1, COMMD10, CNIH1, PDGFC, DGUOK, BCAP29, NUP37, PRMT3, DKK1, SRP72, KCNK1, VEGFC, RASA1, ERCC8, CD58,
UGGT2, PEX3, MARCHF7, SAV1, UXS1, RRP15, CDC73, NCF2, RPP40, DNAJC15, NIPSNAP2, ADAM8, VGLL1, ITGA10, GSTO1, RAB40AL, DPY19L4, MOSPD2, MMADHC, MTMR2, FABP4, UTP25, LAMTOR5, DMAC2L, RMDN1,
SLC35F2, ODR4, ARHGAP29, UBE2N, SNX16, MLLT11, NDUFB6, MINDY3, PRKRA, S100A4, REL, WWTR1, CHMP5, UBE2E1, HACD1, TMEM134, PPAT, ASB9, EGR1, ERBIN, PHKG1, MTX2, DSE, SMS, MNAT1,
PUS7, AGA, MRPL42, MST1R, TGFB1I1, DYNLT1, INPP1, COG5, COA1, LSM6, CCDC82, CHM, STAT1, TP53TG1, MR1, PTPN14, RBX1, PHLDA1, CAV1

Decreased expression (238):
GPI, RBM42, MLEC, TRIM28, EIF3K, SUGP1, SUPT5H, SPAG5, HCFC1, STIP1, TRPM4, SNRPA, BAZ1B, SRRT, EEF2, MKI67, NADSYN1, PPIP5K1, OLFM1, PRPF6, PSMC4, FKBP4, GPATCH1, SMG5, MYBL2,
CD81, APOL2, TUBB3, ZNF574, DCTN1, PIM2, NRXN1, PSMD3, CDK12, BSCL2, AATF, TROAP, RANBP3, NDUFV1, TMEM176B, CYFIP2, ACO2, CEP131, CXXC1, XRCC1, KCTD2, ZNF444, SEC24C, PEX2, VAMP1,
PWWP3A, DYNC1H1, CCT3, ZDHHC3, SIRT6, RUNDC3A, ZNF446, PPP6R1, PARP1, TNFSF9, NOC2L, PIAS4, PLAG1, VASH1, ADRM1, ACOT7, ECSIT, GNAO1, DENND1C, CDC25A, ACTMAP, ARID3B, TTC39A, ORC1, KMT2B,
ZNF16, BAG3, BCL9, ACTR1A, RBM14, PRRC2B, VPS33A, EGLN2, SNPH, MAP2K2, CACNB3, CSK, CAMK2B, CLSTN1, SAFB2, ATP9A, TSHB, DNM1, CHD8, CARTPT, MGAT1, TRANK1, GLG1, ATG13, NSF,
TRIM26, OSBP, DDX27, ILRUN, SNRNP70, MAP4, PRPF8, TXLNA, SNAP91, FBXO46, VCP, LAT2, TCL6, SART1, BAG6, ZBTB39, KMT2A, BRMS1, DAG1, RUBCN, IRGQ, PSMD2, CAMK2G, IRF3, PPP1R7,
FTSJ3, TSC1, GBF1, RBM10, ARHGEF4, ESPL1, PTPN1, SCGN, TFIP11, PCBD1, SEC61A1, SPTAN1, APLP1, TPX2, TBCB, CORO1B, PTCH1, CNNM2, CDK5RAP2, HSP90AB1, HSPB8, NRDC, MTMR4, VPS16, TUFM,
TMEM176A, FBL, SNRNP200, ANKZF1, SARS2, LIN37, RIMS3, PELP1, RAB6B, RAB3A, ATP6V0E2, NUDC, UBN1, VRK3, HNRNPUL1, DDX24, BLTP2, CHERP, TBC1D2B, MAST1, ESYT1, SDHAP1, MTUS2, CCR2, ACVR1B,
ZBTB40, NUMA1, ACIN1, COPG1, CDK2AP2, CDV3, LIG1, NHERF1, MMP15, CLIP3, CTR9, PRKD2, DPF2, RNF2, NCAPH, KIF1A, TRIM62, CBFA2T3, MAP1A, CSF1R, EEF1A2, PLD3, SAFB, GNRHR, CAMTA1,
NNAT, HTATSF1, SEC16A, SAP18, EHMT2, SF3B2, MED1, CPSF4, PSMD4, ZNF408, PLA2G2D, ADAR, DDX49, HAUS5, KDM2A, NFRKB, TUBB4B, TPP1, P4HB, BAZ2A, AP1G2, TNNI3, CEP250, MBOAT7, HDLBP,
CDK11A, NXF1, FBRS, SLC1A4, TOMM40, UBE4B, SAE1, IRF8, SUPT6H, CLPTM1, GNAZ, SIL1, GPR107
